Organism: Homo sapiens
Source: Harmonizome dataset LINCS L1000 CMAP Signatures of Differentially Expressed Genes for Small Molecules
Set type: small molecule perturbation
Association: gene-small molecule associations by differential expression of gene following small molecule perturbation
Measurement: gene expression by L1000 assay

Increased expression (32):
- 1060P11.3
- ADD3 (adducin 3)
- ADRB2 (adrenoceptor beta 2)
- APOD (apolipoprotein D)
- BCAT1 (branched chain amino acid transaminase 1)
- BCL2A1 (BCL2 related protein A1)
- CD59 (CD59 molecule (CD59 blood group))
- CFH (complement factor H)
- CHGB (chromogranin B)
- CXCL5 (C-X-C motif chemokine ligand 5)
- DES (desmin)
- ERAP1 (endoplasmic reticulum aminopeptidase 1)
- FKBP11 (FKBP prolyl isomerase 11)
- FKBP1B (FKBP prolyl isomerase 1B)
- FOLR1 (folate receptor alpha)
- G0S2 (G0/G1 switch 2)
- GUSBP3 (GUSB pseudogene 3)
- MICAL2 (microtubule associated monooxygenase, calponin and LIM domain containing 2)
- NREP (neuronal regeneration related protein)
- OAT (ornithine aminotransferase)
- PAM (peptidylglycine alpha-amidating monooxygenase)
- PAPSS1 (3'-phosphoadenosine 5'-phosphosulfate synthase 1)
- PDE4DIP (phosphodiesterase 4D interacting protein)
- PKP4 (plakophilin 4)
- PRAME (PRAME nuclear receptor transcriptional regulator)
- PTGS2 (prostaglandin-endoperoxide synthase 2)
- SCD (stearoyl-CoA desaturase)
- SEPTIN11 (septin 11)
- TSPAN8 (tetraspanin 8)
- UBR7 (ubiquitin protein ligase E3 component n-recognin 7)
- WIF1 (Wnt inhibitory factor 1)
- XPNPEP1 (X-prolyl aminopeptidase 1)

Decreased expression (66):
- ADM (adrenomedullin)
- ANPEP (alanyl aminopeptidase, membrane)
- ARID4B (AT-rich interaction domain 4B)
- AURKA (aurora kinase A)
- BAMBI (BMP and activin membrane bound inhibitor)
- BCL6 (BCL6 transcription repressor)
- CA2 (carbonic anhydrase 2)
- CCN1 (cellular communication network factor 1)
- CCNE2 (cyclin E2)
- CD24 (CD24 molecule)
- CDC25A (cell division cycle 25A)
- CDCA4 (cell division cycle associated 4)
- CDKN1B (cyclin dependent kinase inhibitor 1B)
- DDX28 (DEAD-box helicase 28)
- DNAJB1 (DnaJ heat shock protein family (Hsp40) member B1)
- DYRK1A (dual specificity tyrosine phosphorylation regulated kinase 1A)
- EFS (embryonal Fyn-associated substrate)
- EGR2 (early growth response 2)
- FOSL1 (FOS like 1, AP-1 transcription factor subunit)
- FOXO1 (forkhead box O1)
- FZD5 (frizzled class receptor 5)
- FZD7 (frizzled class receptor 7)
- GADD45A (growth arrest and DNA damage inducible alpha)
- GATA2 (GATA binding protein 2)
- GOLT1B (golgi transport 1B)
- GPRC5A (G protein-coupled receptor class C group 5 member A)
- GSPT2 (G1 to S phase transition 2)
- HES1 (hes family bHLH transcription factor 1)
- HMOX1 (heme oxygenase 1)
- HSPA6 (heat shock protein family A (Hsp70) member 6)
- ID1 (inhibitor of DNA binding 1)
- ID3 (inhibitor of DNA binding 3)
- IER2 (immediate early response 2)
- IER5 (immediate early response 5)
- KRT15 (keratin 15)
- MCL1 (MCL1 apoptosis regulator, BCL2 family member)
- MYC (MYC proto-oncogene, bHLH transcription factor)
- NFKBIA (NFKB inhibitor alpha)
- NGDN (neuroguidin)
- NR4A2 (nuclear receptor subfamily 4 group A member 2)
- PDZK1IP1 (PDZK1 interacting protein 1)
- PFKFB3 (6-phosphofructo-2-kinase/fructose-2,6-biphosphatase 3)
- PLK2 (polo like kinase 2)
- PLPP3 (phospholipid phosphatase 3)
- RBM15 (RNA binding motif protein 15)
- RND3 (Rho family GTPase 3)
- RNF138 (ring finger protein 138)
- RPP38 (ribonuclease P/MRP subunit p38)
- SASH1 (SAM and SH3 domain containing 1)
- SCAF8 (SR-related CTD associated factor 8)
- SLC30A1 (solute carrier family 30 member 1)
- SMG8 (SMG8 nonsense mediated mRNA decay factor)
- SPRED2 (sprouty related EVH1 domain containing 2)
- TBPL1 (TATA-box binding protein like 1)
- TBX3 (T-box transcription factor 3)
- TCF7L2 (transcription factor 7 like 2)
- TFAP2C (transcription factor AP-2 gamma)
- TFF1 (trefoil factor 1)
- TGIF1 (TGFB induced factor homeobox 1)
- TIPARP (TCDD inducible poly(ADP-ribose) polymerase)
- TLE4 (TLE family member 4, transcriptional corepressor)
- TPBG (trophoblast glycoprotein)
- WEE1 (WEE1 G2 checkpoint kinase)
- ZFP36 (ZFP36 zinc finger CCCH-type)
- ZFP36L2 (ZFP36 like 2 zinc finger CCCH-type)
- ZHX2 (zinc fingers and homeoboxes 2)

Gene set: BRD-K92571446_WZ-3105_BT20_3_h_10_um
